# Genes Up-Regulated In Expression In Cerebellum Of 12 Mon Ataxin-2 KO Spinocerebellar Ataxia 2 Mice GSE55177

Organism: Homo sapiens
Source: Enrichr library HDSigDB Human 2021
Set type: gene signatures collected for Huntington's disease research
Resource: https://www.hdinhd.org/

Genes (1439):
BRAT1 BCAS2 ADGRL2 CD320 CD40LG FJX1 MMP24 LRRN4 ZFX AOC1 LCE3B TIMP1 MISP OR2AG2 ARMC1 NFKBIB HEATR5B SLC17A3 PDZK1IP1 DLGAP5 IGHA2 ZNF444 MUC13 MYL3 NPY5R
AKR1C3 KIF7 FOXK1 CAPN3 RPS21 TUBB2A HNF4A IGF2BP3 TBC1D31 ONECUT1 CST9 PLA2G4E RFLNA PSMD4 RPS3 RGS14 CDCA3 MMP7 SLC22A15 PIH1D1 MC5R LRRK1 SIX5 ACP7 ZSCAN29
CBLC PRSS3 RUNX2 SLC34A2 TNRC6A SLC39A9 IFNA1 CEP128 ATP8A1 STX1A TLE6 MRPL15 IL7R MAGEL2 SPARC GPR45 SIGLEC24P MEX3A ACTL11P HIF3A ALPP TNFAIP2 IGHG3 MRGPRX4 TEAD3
IGF2BP1 TGFA ERCC6L WDR91 RBX1 TSNAXIP1 SGSH CLEC7A TNFRSF14 LAMA5 SLC45A2 TOMM22 FTSJ1 CES1P1 HTR3A PSG3 CRYL1 KIF15 STC1 HDDC3 POLR2F CCDC134 CEACAM18 NINJ1 PAPOLB
EHF AQP12A DCUN1D1 FAM25G AFF3 JADE2 TNFRSF4 ASTL KRTAP10-4 ZG16 IGLON5 SPRR3 HS3ST2 TNS4 ATP6V0A1 HYAL3 ABHD17A LCK YBX2 ZCCHC12 SLC25A42 PSIP1 ARRDC1 UBXN11 CD300LF
CCDC40 RGS5 UBASH3A IFT81 GULP1 KRTAP13-1 COX4I2 LINC01089 CDS2 CCDC180 LCE3E EXT1 MARCHF5 CTRB2 NFIA IGHM ZG16B HS3ST3B1 GLT8D1 RYR3 ZCCHC18 GNAO1 GREB1L LGALS2 CASR
SELENOK POLR2E VGLL1 TEX47 TRH GPR183 RCSD1 FCN1 PAPOLA TUBB4B TGM3 TRAF6 SEL1L3 GSDMC KLF14 INTS14 FMO4 SEZ6 KNL1 HRCT1 TMEM37 DRC11 KLK7 ZDHHC14 JAK3
NTHL1 SLC22A10 KRTAP10-5 SCNN1A AKR1C4 AGBL3 FGF7 MMP2 NGFR HDGFL1 ALOX5 CD74 C2 CCRL2 PRSS21 SELL SLC35G5 IGF2 PKP1 TAGLN2 SLC22A16 CCT4 ZBED3 CCL4L2 TBX19
STPG3 GATB LALBA STK35 WHRN EPSTI1 ASPH RAB11FIP1 EZHIP CDCA7L CROT GPX6 SIGLECL1 MFAP5 ABCC5 CKAP2L EMSY ITGA2B SEPTIN1 CD22 CAMK4 TRPA1 FTH1P19 FBP2 EFTUD2
SPATA16 ADAM21 RAB44 TMEM52 LRCH4 CYP2C18 LELP1 EMP3 SYT5 MRAP2 SPACA3 XAF1 CRTAC1 PEDS1 LIMK2 SEMA3F KRT81 SLPI FITM1 LRRC15 TAS1R2 RAET1G AKR1C1 CD3E CCDC22
RAD54L2 FARP1 FLNC CHRM1 FOXF1 HS3ST6 PODN TNK1 FKBP6 GRSF1 SLC25A39 OASL ARHGAP28 SCGN ANKRD10 SLC5A5 KIAA1217 FAM25C GPANK1 CLCNKA SYTL3 MC1R SLC22A9 SLC36A3 DCX
NAPSA TRIM29 ADARB2 GSTM2 PPL MTG2 ITGB2 SLC17A9 BMP7 SLC37A1 SGO1 KRTAP10-3 ARL4D CNBP KMT2D RAET1E GP1BA PDCD1LG2 FER1L4 IFNA14 CFAP298 CRB1 ITSN1 AHDC1 PHF11
KRT32 CSF3R DNAAF19 LDLRAD4 ADCY10 CRAT CCL1 KCNK16 TCAF2 AQP12B IHH KRT6A HOXA7 ERMAP CBY3 RHD DSCAML1 MDM4 POMT2 LYPD4 NOTCH2 IL36B CAMSAP2 BPIFB2 KRTAP13-2
CASTOR2 TM4SF5 PPOX COG4 ARR3 BTRC SLC22A13 ASPRV1 CELF3 SRPK3 CENPM COL20A1 LRRC18 TTLL10 CFAP144P1 CHRNG MTRR UPK1B CD82 CDIPTOSP SLC35G4 GP1BB IFT57 THOP1 UNC5CL
CCDC138 PROP1 SLC68A1 PDXDC2P PLA2G2C SP7 BTNL2 KCNN3 RAB38 PSG4 KRTAP13-4 CES5A IGHG1 ADD3 FBLIM1 SP110 FCGBP LAT2 TNFRSF1A MSGN1 UBA7 TYK2 EPS15L1 TAS2R4 EGFR
SELP ATG4A GATAD2B ZC3H12A EP400 ADAM6 CYP4A11 GABRE CYBRD1 GART FNDC3A KRTCAP3 DUSP9 ASB2 PROM2 SUFU ISOC1 ISL2 GCHFR YIPF7 WBP2NL MLANA CLDN3 KANK1 MTDH
GPR83 FAM24A COL9A1 REG3G OPRK1 CXCL17 FTHL17 DBH VPS13D USB1 SLC46A2 CASTOR3P LRMDA OLFML1 IDH3A PIEZO2 PFKFB1 TTLL5 INHBA LY6G6C FGF3 KRTAP10-6 PRSS42P EFCC1 ACAP1
KPNA7 TGIF2 DES PDZK1P1 NKD2 COL5A1 LRRC3 CLEC3B SPMIP10 ATP4B YWHAZ TUBE1 MBP STK32B BLOC1S6 LSM12 HS3ST4 KIAA1191 PRSS3P2 PCCA PCSK5 TMEM59 SPDYE4 IGBP1 MOGAT2
UFSP1 ENO1 LRRC19 ZNF691 KCNMB2 PAIP1 RBM45 SNTB1 EIF4EBP1 IGF2-AS UCP2 FLACC1 IL17B SLC24A4 FHIP2A PRELID1 ZAP70 KRT6C LASP1 OXTR RXRA PMF1 OXT FRY IGSF23
HTRA3 ALDH16A1 TPD52 HYOU1 FAM209A TMEM43 ACOT12 IFNA17 MPO GPIHBP1 BEST1 NMU NACC1 SLC37A2 SNAI3 IKBKB EIF4E2 PLAUR GFRA3 OLFML2B LDLRAP1 FBLN1 PRRG4 FKRP GLB1L
NSUN4 HLA-DQB2 TBC1D7 KLHL25 ATP6V1B2 CYB5R2 SAP25 SULT1C3 NNAT GPR179 HOXC9 ABCB4 AP4M1 PRXL2C SSR1 MSI2 SLC35G3 LEPR HLA-DQA2 PDE11A SLN UPK3B NEDD4 NOS1 KRT14
ATP1A3 RPS24 TNFRSF11A TRAPPC6A CABP5 GOT1L1 HLA-DRB3 B3GALT5 POPDC1 PDZK1 PRUNE1 LBP DHX9 AHNAK ZEB2 WFDC3 EPN2 NES IGBP1C GCN1 GSTM5 TTC34 KDM7A MX2 NKX3-1
PLA2G6 VWA3A ACSF2 FBXL7 GATAD2A ULBP1 CD151 ASPM KRT36 CD300LD NCKAP1L UTP14A LAPTM5 CCL21 DHH CBFA2T2 SMC1B PAG1 FKBP4 TRBV10-3 GAK HERPUD2 SH3GL3 FZD10 NPHS1
TM9SF2 PLAGL1 PAM CREBL2 KRTAP3-1 SMYD1 AFDN PAX1 PTPRS KRTAP5-7 NEO1 GKN1 RINL MEP1A HLA-DRB4 ESRP2 CTRB1 TMEM87A TUT1 FAM117B EPGN BGLAP ILKAP CILP2 ATP1A2
ERICH6B IGFBPL1 FCGR2C SIGLEC11 SLCO2B1 HES7 NSD2 GBP3 CELA3B HLA-DRB5 TREML1 RAC3 PLCB2 FAAP100 KBTBD13 MFAP2 TMEM144 SEC14L3 FAM114A1 MIR670HG ZNF526 UPK3A ADAMTS9 KIAA1958 RPAIN
INPP4B FAM227B CCR2 HMCN1 HSPA5 CD8A CRK TMEM258 DTL GALR1 KRT83 DDX19B RABEPK NEU1 KCNJ9 PLEKHA7 LINC00261 SLC25A25 CDH23 TEX46 CUEDC1 TERB2 HTATIP2 UTF1 MS4A1
RYR2 ZBP1 ELANE FOXP4 NUP54 MYCT1 TREM2 UROS PROX2 MTUS2 HSPG2 IGSF1 IGDCC3 TMPO RSPO3 PITPNC1 PTPRJ-AS1 XIST ANKUB1 MAPK14 ARID2 SLITRK2 ERC2 SKAP1 SPRED1
HNRNPL NETO1 ST8SIA2 GBP2 ABCG8 HAND1 PCDHB3 DEPP1 ARHGEF25 BRD10 ZNF703 NACAD TTC3 RBM17 MUC20 TXN SH2D1B SLC22A2 SPMAP2L ABCA8 AIF1L SLFN13 GPA33 KIF6 HLA-DQA1
NDST4 SLC22A25 HIC2 SYP CFD OR2AG1 CDKL4 GPRASP1 KLF3 SLC51B AMTN PIK3R6 ELK4 MEPCE CCL4 PITX2 MSI1 NECAB2 OGN KCNH3 SERPINB9 NAIP CNPY2 IL6R CILK1
ORC1 RIC8A LAMA3 RELT CFAP144 ZBTB4 ELF4 ASXL2 ZKSCAN8 CD300C NDUFA11 FAM156B RNF130 H2BC5 FPR2 PNPLA1 CASP14 GLIS1 CCDC12 IL13RA2 MARCKS H2BC18 SF3B4 FABP7 HSPBAP1
S1PR2 BCAT2 PNPLA5 FN3KRP HMG20A TNFRSF1B LYPLAL1 DRGX TCL1B FMO3 RS1 TAS1R3 TNPO3 FIGLA STRA8 CHCHD3 CPNE7 SLC35G6 KRTAP5-10 KRT78 CLCN5 SPRR1A ACER2 AQP11 CLEC4C
CFAP206 LENG9 CRB3 RBM15B CDC42EP5 NKD1 TDRD9 KCNQ5 POLR2A KRTAP10-10 TEAD4 GAPDHS PSAPL1 TMEM86B STAR PLA2G10 SHBG EDARADD MIR9-2HG CLEC2D C2CD3 VSX2 IFNA2 TMEM89 PRRG1
TEX9 KPRP TPSB2 RAET1L WFDC12 KRTAP5-2 UBTD1 SRY CXCL16 SAPCD2 PTBP1 HOXC4 PARVG PIGN ZNF646 ESX1 GPRC5D TCP11X2 GPR26 TSPAN32 FAHD2A ARF4 CYSRT1 STPG1 LPCAT1
EXOC6 NGB IGHG4 DNALI1 JPH2 ACACB MRGPRX3 CLEC16A RC3H2 NR4A3 PTPRVP TMEM171 SDC4 ABCA12 SDK2 SERPINA3 PANTR1 ANKRD2 SCYL3 FOXL2 PIK3CD SIM1 ANO1 KDELR2 WDR64
COL6A4P2 KCNK7 IGHG2 PTCH2 C2CD4C HELLS ADI1 CST9LP1 IFNA13 HS3ST3A1 PRR27 ZC2HC1B FGR GGT5 ELN PLA2G2F PEX5L TRAPPC12 CES4A NTN4 CAMK2A KCNQ2 IL31RA MEN1 NWD1
ARID3B MS4A15 HOXC13 CLDN6 MARCHF10 PSMD13 FAM110C ANGPT4 SCLT1 GGN KRTAP10-9 MEGF6 F2R SLC30A10 GFRA2 CLCNKB CEACAM7 TTC28 PLEKHA4 KRTAP10-12 KRTAP17-1 MNDA RHBDF2 PEDS1-UBE2V1 SPATA9
CDK6 ESRRB MAT2A SIGLEC16 H2BC13 DNAJC21 CWC22 SSPOP MS4A6E SNX4 HOXC5 DNAJB8 FZD3 KLRG2 NFKB2 CYP2B6 FAM25A UBXN2B CEP57L1 GHRHR ETV3 FAHD2B OR8A1 CXCL3 KRT73
SAE1 B3GAT1 TFF1 RAD50 SULT1C4 TSSK5P GTPBP3 ROR1 PSMD11 STAM2 TIMM50 SFRP1 MUC4 CMAHP KRT6B PDXDC1 SYTL1 LCE3C TLX1 SLFN11 MB DNM2 HGD GPR50 ART1
KLK1 LCE3D TPX2 IFNA7 SLAMF9 EXD1 CDCP1 ARHGAP9 CADM2 BRDT ARHGEF40 ZC3H7B CRISPLD2 CORT CD7 PHACTR1 CLIC1 KCTD11 SLC25A5 HERC6 LRIG1 SPOCK1 CEACAM1 ODF1 RBPJL
METTL21A NFIB CYP4A22 SGCG FAM32A IRGC UBE2M UNC93B1 INS TRBV10-2 TXNDC2 TTN SLC5A2 NFATC4 CD96 APOBR A4GNT SMARCAL1 INAVA TRHR IL1RN SLC4A11 CD209 HLA-DRB1 CCND3
TDH COX8C WNT8B MEIKIN AFM IGHA1 KIF2C PRDX1 SSC5D LST1 GSDMA CENPF OSBPL3 SLC25A29 POPDC2 RNF114 RHO CACNB1 COX20 LTA4H CHMP7 UPK1A RTEL1 KRT72 ADAMTSL3
TSPAN8 BIRC7 GRIN2B ADAMTSL2 SLC52A3 TCAF2C HLA-DMB GIMAP5 SPACA4 ATF7 GAB2 FMO2 RNF13 IL9 EEPD1 ENPP3 FAM156A TLR5 MYO1E SLC5A10 FBLL1 LCE3A OXNAD1 HRC HLA-DQB1
ARHGAP39 CATSPERE NKX2-5 PRSS1 CLEC4A CLRN3 FAM209B OR51B6 MYBPH CLDN4 IFNA16 C1QL1 BCL2L12 NSL1 FPR3 HTR1D ELAVL2 GCM1 SYNPO2L HNF1B LBHD2 DOCK8 FCN2 PRSS54 TMEM210
MSH5 HYDIN FAM24B FOXN4 ACTL7B SF1 ARID3A SLC30A3 TATDN1 SYN2 CRYBB3 TRIM21 MBNL2 UTP14C PLAC8 MX1 HCRTR2 ATP10B CKLF SAMD13 FOXH1 B4GALNT2 ATOH1 CPED1 SCART1
FXYD7 CLASP2 ABI3 HTR1B IFNA5 STC2 MS4A6A AHSP CBX8 SPON2 CCDC91 KRT86 IL36G EPDR1 HOXC10 TRIM62 CTSO IFNA8 IFTAP THSD7B PLEKHA3 WNT1 CCDC33 ADORA2A KRTAP10-1
ALPI LCN12 PSG7 SYNJ2 CSNK1G1 IFNA21 PMF1-BGLAP PSG8 CAV2 ERC1 PHF7 VSIG10L OSGEP INSL3 PSG1 TRABD COX18 CXCL13 ENHO LOXL4 USP29 PSORS1C2 POLE3 FCGR2A BRWD3
ARFGAP2 SPNS3 FARSA OAS1 BIN1 EPB41L1 RHBDL2 COL6A4P1 SPIB NRXN3 EPHA2 SLC6A6 TSPO2 ITGAX MELTF SNAPC3 WIPI1 RAN SRC SSTR4 MUC1 ZBTB7C TRPM1 ZAN PRSS2
KRTAP12-3 SLC14A2 FCGR2B CLASP1 ADRA2B TMEM150B CCDC191 MIXL1 CPXM2 CXCL2 IAPP AEBP1 CXCR4 IPO5 CELA3A ADAT2 SNX20 ULBP2 PYHIN1 SIGLEC1 FANK1 IL27RA EIPR1 GLIS2 RPTOR
CEP295NL RUNX1 DPT YWHAB CPNE5 EPCAM FILIP1 GPHA2 HLA-DMA LARS2 AANAT SPRR1B TFF3 SIGLEC10 SMTNL2 GLYCAM1 PAX4 SDE2 SLC15A2 AKT1 COA4 LDHC DNHD1 TBX3 SMARCAD1
CEACAM5 RUNX3 SPATA3 UBL4B ATP9A CRYBB2 ICOS BLK PTN BSND PRRT1 GDF2 ANKRD13C COL8A1 KRTAP12-2 CCDC14 LDAH ITGAL FBXW12 KRTAP10-2 CEACAM21 ZSCAN10 SSUH2 PSG9 IFNA4
SLC67A1 GGT6 AUH FIBP PIGS OAS3 ERCC1 PRL OSM SLC25A44 KRTAP10-11 WNT7A CASP9 KEL SYNC LONP2 GPR33 OPRM1 DIO3OS IFNA10 ING1 TACR3 ZXDC RGS9 ARPC1B
CFAP57 CES1 SLAMF6 CAPN8 PSG6 CNTD1 SPINK8 TOMM20L GRIN2D PRKAR2A VAV1 ANTXR1 KCNN4 DCLK2 OMD APOL6 PPM1J PHF19 ARF3 CTF1 CPE PRSS44P RHCE BCL2L14 CHI3L1
COL6A2 CYP2C19 GBP1 R3HDM4 UPK2 HSD3B1 TRBV10-1 ZNF706 NKX2-3 CA1 TNFRSF9 GLYCTK EEF1D LIPG CTSE ALPG XPNPEP2 POU2F2 SIX2 HSD3B2 HOXC6 KRTAP10-8 KANSL1L ATP8B3 SPINK4
IL36A MPEG1 CCR6 EZR STXBP4 CYP2C9 PPP1R13L TRPM5 CST9L PCDHB1 ADAM1B PRRT4 REG3A TBX15 MEFV GAB4 DDR1 MRGPRX2 PWWP2B EXT2 TRPC4 INTU MECOM MROH3P PSMD9
SPATS1 CRX USP14 FFAR2 SPINK2 CLMN IL38 FSHR RTBDN E2F5 NT5E THG1L CFAP43 SEMA6D LMAN1L SLC13A2 NR5A2 ITGB7 CMTM1 GSTM1 PYROXD2 F2RL2 LRR1 EDA PXDN
ACTRT3 PTCRA SMIM22 IL20 GAPDH EFEMP2 TRPM6 RBP3 GRHL2 MEI1 CCL4L1 CASQ1 AKR1C2 TCEA2 SALL4 MTOR KLF1 CD19 GFI1B EIF4G3 MARK2 TLR8 TUBGCP5 CEACAM6 OSBPL6
STK38 RCCD1 DCDC2 WNK2 IQCE PLET1 FKBP11 CMA1 IFNA6 CRYM CAPN6 CXCL1 RIBC1 NUP62 IL18RAP HSF2BP PEAR1 MYPOP SPAG6 TPSAB1 GAPVD1 ZFP3 SLC22A7 VPREB3 SLA2
HLA-DRA CNTRL EDN3 PRSS22 DDX19A PRMT7 ADAM33 KIF12 ULBP3 KCNJ6 TSPAN31 POLH ACAD10 GOLGB1

Study: GSE55177
